Screen: Response to valine restriction in Unknown
Species: Homo sapiens
Database: BioGRID ORCS
Description: Genes with a negative CERES score show decreased growth when valine is restricted (sensitizer genes). Genes with a positive CERES score show increased growth when valine is restricted (resistor genes)
Cells: Unknown (acute lymphoblastic leukemia cell line)
Setup: Other, 14 Days
Phenotype: cell proliferation
Library: Brunello (human) (CRISPRn, knockout, Cas9)
Format: Pool, positive and negative selection
Genes scored: 18414
Analysis: CERES
Study: Thandapani P (2022), PMID 34937946

Hits (26):
- VARS1 (valyl-tRNA synthetase 1): CERES score -4.11
- SLC7A5 (solute carrier family 7 member 5): CERES score -2.67
- SLC3A2 (solute carrier family 3 member 2): CERES score -2.59
- PTCD1 (pentatricopeptide repeat domain 1): CERES score -2.27
- SLC17A3 (solute carrier family 17 member 3): CERES score -2.05
- NAMPT (nicotinamide phosphoribosyltransferase): CERES score -1.74
- BCKDK (branched chain keto acid dehydrogenase kinase): CERES score -1.13
- BCL2 (BCL2 apoptosis regulator): CERES score -1.08
- ATP5F1B (ATP synthase F1 subunit beta): CERES score 0.598
- COX7C (cytochrome c oxidase subunit 7C): CERES score 0.728
- COX10 (cytochrome c oxidase assembly factor heme A:farnesyltransferase COX10): CERES score 0.771
- COA6 (cytochrome c oxidase assembly factor 6): CERES score 0.82
- LDHB (lactate dehydrogenase B): CERES score 0.903
- MRPS16 (mitochondrial ribosomal protein S16): CERES score 0.926
- SDHD (succinate dehydrogenase complex subunit D): CERES score 0.963
- NDUFAF7 (NADH:ubiquinone oxidoreductase complex assembly factor 7): CERES score 1
- GPX4 (glutathione peroxidase 4): CERES score 1.01
- NDUFB4 (NADH:ubiquinone oxidoreductase subunit B4): CERES score 1.01
- MRPS14 (mitochondrial ribosomal protein S14): CERES score 1.05
- SDHB (succinate dehydrogenase complex iron sulfur subunit B): CERES score 1.08
- MRPS24 (mitochondrial ribosomal protein S24): CERES score 1.08
- NDUFA11 (NADH:ubiquinone oxidoreductase subunit A11): CERES score 1.08
- NDUFS1 (NADH:ubiquinone oxidoreductase core subunit S1): CERES score 1.09
- GLS2 (glutaminase 2): CERES score 1.16
- NDUFA6 (NADH:ubiquinone oxidoreductase subunit A6): CERES score 1.17
- COX5B (cytochrome c oxidase subunit 5B): CERES score 1.25
